LJP009 MCF7 24H-BI-2536-3.33
Homo sapiens, Enrichr library LINCS L1000 Chem Pert

Set type: genes differentially expressed after treatment with a drug or compound
Resource: https://clue.io/

Up-regulated or higher (53):
AKR1C1, AKR1C2, ALOX5AP, BCHE, C3, CAPN1, CAPN3, CCL5, CD37, CDKN1C, CHST2, CLEC2B, CST7, CXCL9, DDR1, DPP4, HSPB8, IER3, IFITM1, IFITM2, IFITM3, IGKC, IL32, IRAG2, KRT14,
KRT16, KRT17, KRT6A, KRT6B, LCN2, MAMLD1, MFAP5, MVP, NCF4, NNMT, NUPR1, PPIC, RBM3, RGS1, RGS2, S100A2, SCEL, SCGB2A2, SDC2, SEL1L3, SELENOP, SFRP1, SLPI, SPON1, SPRR2B,
STAT3, TFPI2, TXNIP

Down-regulated or lower (23):
- CDC50B (cell division cycle 50 P4-ATPase accessory subunit B)
- BMP4 (bone morphogenetic protein 4)
- GREM1 (gremlin 1, DAN family BMP antagonist)
- UGDH (UDP-glucose 6-dehydrogenase)
- EIF4A1 (eukaryotic translation initiation factor 4A1)
- SPINK1 (serine peptidase inhibitor Kazal type 1)
- SPR (sepiapterin reductase)
- BEX1 (brain expressed X-linked 1)
- SH3YL1 (SH3 and SYLF domain containing 1)
- CRYBG1 (crystallin beta-gamma domain containing 1)
- FGFR2 (fibroblast growth factor receptor 2)
- FOXO3 (forkhead box O3)
- ENOPH1 (enolase-phosphatase 1)
- TNS3 (tensin 3)
- ESRP1 (epithelial splicing regulatory protein 1)
- CHIC2 (cysteine rich hydrophobic domain 2)
- NR2F6 (nuclear receptor subfamily 2 group F member 6)
- PSCA (prostate stem cell antigen)
- ADIRF (adipogenesis regulatory factor)
- AGR2 (anterior gradient 2, protein disulphide isomerase family member)
- TSPAN8 (tetraspanin 8)
- SEMA5A (semaphorin 5A)
- PDGFRA (platelet derived growth factor receptor alpha)
